Organism: Homo sapiens
Source: Enrichr library LINCS L1000 Chem Pert
Set type: genes differentially expressed after treatment with a drug or compound
Resource: https://clue.io/

Up-regulated or higher (90):
CD44 NPC1 NFATC1 CCN2 CCNB1IP1 WSB1 OSBPL1A PLAAT3 FGF13 PLCG2 AMDHD2 LXN SPON2 GOLGA8A RALA NPC2 IGFBP3 FOXD1 PLAT ASMTL F2R ANK3 SLC1A1 PTPN18 MYO6
WWP1 CIRBP NT5E NOTCH2NLA CHST15 ITPR3 CDC42BPA EIF3F STX1A PRKCD FOSB CDKN1C OPTN HMGA2 EIF3G EIF3D ZNF451 ADRB2 VAT1 GEM WASL SIDT2 ADAMTS5 CBLB SOX4
SYNGR3 SYNE3 SAV1 LIF TSPAN5 TFPI PTCH1 NINJ2 CCND1 TIMP3 TFPI2 LGALS3 ZNF277 MT1F F13A1 DUSP3 SNCA NR3C1 RPL36 LAMC2 CLEC2B NAP1L1 MAGEA6 N4BP2L1 DNAJB2
OSBPL3 IGF2BP3 MAGEA3 NKTR SNHG32 FAXDC2 LETMD1 CRIP1 GPX4 EFEMP1 CDK19 RRAS2 ANKRD36B KLHL21 SRRM2

Down-regulated or lower (119):
- AK2 (adenylate kinase 2)
- AK4 (adenylate kinase 4)
- AKR1B10 (aldo-keto reductase family 1 member B10)
- AKR1C1 (aldo-keto reductase family 1 member C1)
- AKR1C2 (aldo-keto reductase family 1 member C2)
- AKR1C3 (aldo-keto reductase family 1 member C3)
- ASCC3 (activating signal cointegrator 1 complex subunit 3)
- ASNS (asparagine synthetase (glutamine-hydrolyzing))
- ATP1B1 (ATPase Na+/K+ transporting subunit beta 1)
- BNIP3 (BCL2 interacting protein 3)
- CBS (cystathionine beta-synthase)
- CCND3 (cyclin D3)
- CDC6 (cell division cycle 6)
- CFH (complement factor H)
- CKAP4 (cytoskeleton associated protein 4)
- CSTA (cystatin A)
- CTPS1 (CTP synthase 1)
- CXCL10 (C-X-C motif chemokine ligand 10)
- CXCL11 (C-X-C motif chemokine ligand 11)
- CYB5A (cytochrome b5 type A)
- CYCS (cytochrome c, somatic)
- DDIT4 (DNA damage inducible transcript 4)
- DHCR24 (24-dehydrocholesterol reductase)
- DHCR7 (7-dehydrocholesterol reductase)
- DNAJC9 (DnaJ heat shock protein family (Hsp40) member C9)
- DTL (denticleless E3 ubiquitin protein ligase adapter)
- DUT (deoxyuridine triphosphatase)
- EBP (EBP cholestenol delta-isomerase)
- EIF4EBP1 (eukaryotic translation initiation factor 4E binding protein 1)
- EIF5A (eukaryotic translation initiation factor 5A)
- ENO1 (enolase 1)
- EPB41L3 (erythrocyte membrane protein band 4.1 like 3)
- FBN2 (fibrillin 2)
- FEN1 (flap structure-specific endonuclease 1)
- FGFBP1 (fibroblast growth factor binding protein 1)
- G6PD (glucose-6-phosphate dehydrogenase)
- GALE (UDP-galactose-4-epimerase)
- GALNT2 (polypeptide N-acetylgalactosaminyltransferase 2)
- GINS1 (GINS complex subunit 1)
- GPX2 (glutathione peroxidase 2)
- GSTP1 (glutathione S-transferase pi 1)
- GSTT1 (glutathione S-transferase theta 1)
- HMGCS1 (3-hydroxy-3-methylglutaryl-CoA synthase 1)
- HNRNPAB (heterogeneous nuclear ribonucleoprotein A/B)
- IARS1 (isoleucyl-tRNA synthetase 1)
- ID1 (inhibitor of DNA binding 1)
- IGHM (immunoglobulin heavy constant mu)
- IGKC (immunoglobulin kappa constant)
- IGKV1-5 (immunoglobulin kappa variable 1-5)
- IGKV4-1 (immunoglobulin kappa variable 4-1)
- IGL (immunoglobulin lambda locus)
- IGLV2-23 (immunoglobulin lambda variable 2-23)
- IL32 (interleukin 32)
- KCNK3 (potassium two pore domain channel subfamily K member 3)
- LAPTM4B (lysosomal protein transmembrane 4 beta)
- LGALS3BP (galectin 3 binding protein)
- LMNB1 (lamin B1)
- LRRC59 (leucine rich repeat containing 59)
- LYZ (lysozyme)
- MARS1 (methionyl-tRNA synthetase 1)
- MCM2 (minichromosome maintenance complex component 2)
- MCM3 (minichromosome maintenance complex component 3)
- MCM5 (minichromosome maintenance complex component 5)
- MLLT11 (MLLT11 transcription factor 7 cofactor)
- MPZL2 (myelin protein zero like 2)
- MSMO1 (methylsterol monooxygenase 1)
- MYBL2 (MYB proto-oncogene like 2)
- MYCBP (MYC binding protein)
- NANS (N-acetylneuraminate synthase)
- NME1 (NME/NM23 nucleoside diphosphate kinase 1)
- NME4 (NME/NM23 nucleoside diphosphate kinase 4)
- NSDHL (NAD(P) dependent 3-beta-hydroxysteroid dehydrogenase NSDHL)
- P4HB (prolyl 4-hydroxylase subunit beta)
- PAICS (phosphoribosylaminoimidazole carboxylase and phosphoribosylaminoimidazolesuccinocarboxamide synthase)
- PCNA (proliferating cell nuclear antigen)
- PCP4 (Purkinje cell protein 4)
- PDIA3 (protein disulfide isomerase family A member 3)
- PDIA4 (protein disulfide isomerase family A member 4)
- PGAM1 (phosphoglycerate mutase 1)
- PGD (phosphogluconate dehydrogenase)
- PGK1 (phosphoglycerate kinase 1)
- PHB1 (prohibitin 1)
- PHGDH (phosphoglycerate dehydrogenase)
- PI3 (peptidase inhibitor 3)
- PLAC8 (placenta associated 8)
- PPP1R3C (protein phosphatase 1 regulatory subunit 3C)
- PRMT1 (protein arginine methyltransferase 1)
- PRPS1 (phosphoribosyl pyrophosphate synthetase 1)
- PSAT1 (phosphoserine aminotransferase 1)
- PSMD12 (proteasome 26S subunit, non-ATPase 12)
- PSPH (phosphoserine phosphatase)
- RAB5IF (RAB5 interacting factor)
- RAD23B (RAD23 nucleotide excision repair protein B)
- RGS1 (regulator of G protein signaling 1)
- RRM2 (ribonucleotide reductase regulatory subunit M2)
- S100A2 (S100 calcium binding protein A2)
- S100A8 (S100 calcium binding protein A8)
- SCD (stearoyl-CoA desaturase)
- SCNN1A (sodium channel epithelial 1 subunit alpha)
- SEL1L3 (SEL1L family member 3)
- SERPINA1 (serpin family A member 1)
- SKP2 (S-phase kinase associated protein 2)
- SLC1A4 (solute carrier family 1 member 4)
- SLPI (secretory leukocyte peptidase inhibitor)
- SMCO4 (single-pass membrane protein with coiled-coil domains 4)
- SPINK5 (serine peptidase inhibitor Kazal type 5)
- SPTSSA (serine palmitoyltransferase small subunit A)
- SQLE (squalene epoxidase)
- TARS1 (threonyl-tRNA synthetase 1)
- TFRC (transferrin receptor)
- TK1 (thymidine kinase 1)
- TMEM176B (transmembrane protein 176B)
- TMEM47 (transmembrane protein 47)
- TRIM14 (tripartite motif containing 14)
- TYMS (thymidylate synthetase)
- USP1 (ubiquitin specific peptidase 1)
- WARS1 (tryptophanyl-tRNA synthetase 1)
- YARS1 (tyrosyl-tRNA synthetase 1)
- ZDHHC6 (zDHHC palmitoyltransferase 6)

Gene set: LJP005 HS578T 24H-torin-2-0.12
